CHEK1 knockdown 96h A549
Homo sapiens, Enrichr library L1000 Kinase and GPCR Perturbations

Set type: genes differentially expressed after knockdown, knockout, mutation or overexpression of the named gene
Resource: https://clue.io/

Up-regulated or higher (300):
ACIN1, ACTR8, ADCYAP1R1, ADGRB1, AKAP13, ALOX12P2, ANKRA2, AQR, ASMTL-AS1, ASPM, ATF3, AVPR2, B3GALT2, B3GAT1, B4GALT1, BARX1, BIRC3, BLZF1, BRIP1, BTC, BTNL2, C1QTNF1, C5AR2, C8B, CACNA1G,
CACNG3, CCDC121, CCDC30, CCT8L2, CDADC1, CDKL3, CDX1, CEP41, CHAT, CHMP7, CHRM4, CLDN7, CLK3, CMKLR2, CNOT4, COL4A6, COQ9, CPLANE2, CPTP, CREBL2, CRKL, CRTAC1, CRYBG2, CRYGA, CSNK1E,
CTLA4, CUL3, CYP2U1, CYP39A1, DCAKD, DEPDC5, DFFB, DGCR6L, DHRS12, DIO2, DLGAP4, DNAJA2, DNAJC28, DOK2, DRD3, DTNA, ECE1, EEA1, EEF1G, EGF, EHF, EPHA5, EPM2A, ERN1, EVI5,
EXD3, EXOC5, EXTL1, FAM30A, FGF16, FGF23, FGFR2, FJX1, FLT3, FOXC2, FOXL1, FOXN1, FRMD4B, FRMPD4, FZD8, GABRR1, GADD45G, GASK1B, GDAP2, GGTLC2, GNL3LP1, GNRH2, GPR12, GPR173, GPR27,
GRIA1, GRIN2A, H3C12, HADHB, HCG9, HHLA1, HOXA2, HOXA6, HS6ST1, HTR2C, HYDIN, IFNA4, IFNW1, IL2RA, IMPG2, IRAK3, IRGQ, IRX5, ITPKA, JAK3, JCAD, JPH2, KCNA1, KCNB2, KCNJ14,
KCNQ1DN, KIAA1549L, KIF1A, KIF3B, KIRREL1, KLHL18, KLHL22, LAMTOR5, LGALS13, LINC00474, LINC01558, LOC100130354, LOC257152, LORICRIN, LOX, LPAR2, LPL, LUZP1, LY9, MAP3K13, MAPRE2, MAS1, MASP1, MC3R, MCF2L-AS1,
MEAF6, MED25, MIER2, MMACHC, MOCS3, MRPL41, MSX2, MTOR, MUS81, MYCT1, NOX1, NPR1, NPVF, NPY4R, NR5A1, NR6A1, NTSR2, NXN, OMD, OR10H2, OR10J1, OR2F1, OR3A1, OR7E19P, OR7E24,
OXCT2, PACRG, PALMD, PCDHGA11, PDE7B, PDGFB, PI4KA, PIGN, PIGZ, PIK3CD, PLA2G5, PLCH2, PLD1, POFUT2, POLH, PON1, PPIL2, PRDM10, PRDM13, PRKN, PRO2012, PROP1, PRR15L, PSG1, PSORS1C1,
PTPN21, PVT1, RAD50, RALYL, RAPGEF4, RARA, RASAL1, RBBP9, RFX3, RGS6, RGS7, RMC1, RNFT1, RPL13, RPL35A, RPL37, RPL41, RPL7, RPL7A, RPL9, RPS17, RPS24, RPS28, RRH, RSPH14,
RSRP1, RUSC2, RYR3, S1PR5, SCAMP1, SCAPER, SCN2B, SCRN3, SEMA3F, SEMA6A, SLAMF8, SLC10A2, SLC39A9, SMG1, SNN, SNX13, SP100, SP3P, SPINK4, SPMAP2, SSBP2, SSPN, ST3GAL2, ST6GALNAC2, ST7L,
STX6, STX7, SYN3, TAC3, TACR1, TAF1C, TAF6L, TBC1D22B, TBC1D2B, TBC1D30, TBCA, TBX1, TBX4, TCEAL4, TCP11L1, TDRD1, TEX15, THRB, TMLHE, TMPRSS6, TNS4, TP53AIP1, TP53BP2, TRBV10-2, TRIM23,
TRIP11, TTC3, TUB, URB1, VPS45, VPS52, WSCD2, ZBTB43, ZBTB6, ZFP2, ZFR2, ZIM2, ZKSCAN3, ZKSCAN5, ZNF154, ZNF214, ZNF225, ZNF302, ZNF345, ZNF586, ZNF614, ZNF682, ZNF771, ZNF835, ZSCAN32

Down-regulated or lower (300):
DENND4B, CENPA, SCML2, NCLN, AKAP4, FASTK, ENTPD2, LRRN2, CEP250, ZGPAT, LSM4, PCBD1, DEPDC1, SETD4, FAIM2, RAD54B, HMGB1, KCNAB3, UTP18, ENOX2, PRKAA1, BIRC5, MIF, MRPS31, METTL13,
CENPI, PCBP3, CPA2, MAP2K2, FAM3A, GANAB, LHPP, BTBD2, TGFBI, HAUS3, TWF2, PMS2P3, CASC3, CDC25B, GSK3A, MKRN2, ARHGAP15, MADD, DEGS1, CSRP1, NABP2, VDAC3, CYB5A, TRIP13, TEFM,
CDC40, G6PD, MUC8, SURF2, HNF1A, YBX3, ILK, STX17, NCAPH2, LPCAT1, ZNF484, TPI1, MATN1, FTL, COTL1, RCE1, SFT2D2, ELP5, PAX9, CHAF1B, RPL18, WIPF2, CUTC, PPIC, DEAF1,
SKP2, B4GALT3, OPRL1, HSPB1, PSMB6, ZDHHC3, MCPH1, RETREG3, PRKAG1, TRIM66, UCP3, SMPD2, TWF1, AURKC, SFI1, SSTR5, SSNA1, LOC399904, STYXL1, OSGEPL1, SPRR2C, NUP188, RSAD1, IFI35, WDCP,
LILRA3, GLUD1, CKAP2, CDC6, IGFALS, PTMS, NGDN, MATK, OAZ1, THADA, MSL2, EHBP1L1, NEBL, PARP11, PCOLCE, KSR1, KIR3DX1, NOL11, MRPL24, PHOX2A, FNDC8, LIMD1, GPA33, PSME4, INPP5J,
DTYMK, ANXA1, RRP15, ABCB9, SART3, STAC, ULBP1, CPAP, ASL, RBMX2, TNFSF13, GATA1, HIF1A, INTS13, CYP2A7P1, TUBA3C, POLR3G, ERCC8, HDAC6, PES1, SLC13A2, VRK3, KIF18B, SRSF10, PRRG2,
ARL6IP4, SKIC2, MCM10, MECR, C1orf174, PSME1, REPIN1, HDAC3, PPP4R1, PRRG4, FRG1, LDLR, RPA1, CYLC1, GUCA1B, SENP3, PPAN, RPN1, STAMBP, GNG12, FANCA, REPS1, GPATCH3, PPP1R14B, KRR1,
FBXO7, BLVRA, KYAT1, VPS26C, ZMYM5, ELK1, ZBTB35, LSM5, NCAPG2, TBXAS1, PSMC3IP, SLC19A2, MLST8, MRPS34, TOMM22, SIRAL2, CLTB, FLOT2, OGG1, CNOT9, GMEB1, GMPPA, RLIG1, SNRNP40, CSTF1,
GEMIN4, RAB1A, PRDX6, MOS, AMOT, MRPS7, IL17RC, YME1L1, TJP1, DIAPH2, NUDT13, ADAM20, CCDC9, ANXA4, ACAA2, BUB1, TCOF1, GABARAP, MIS18A, ZNF22, KIF20B, SYNRG, FBXO21, MAP3K12, PARD3,
RANGAP1, KBTBD4, ZMYND10, GMPS, TFPI2, ESRRB, CDKN2D, GALK2, KPNA2, FOXM1, ORC5, MNX1, PLK4, NUP88, BLMH, SEMA4F, NOC2L, CHRD, YOD1, H3-4, TBC1D10B, POLR3F, ANGEL2, NLE1, MTHFR,
HIVEP3, MCMBP, STK11, TYW2, PUS1, HAX1, CCP110, AUNIP, NDUFA8, SMURF1, H2AZ1, GPRC5B, TXNL4B, KCNK7, DDC, TMEM222, TIMELESS, PKN1, NME1, LILRA6, FTSJ1, YARS2, PNLIP, PXMP4, SLC18A3,
CDC23, TNPO3, SKIC8, ARMC8, KIF2C, PARP12, PRM1, EMID1, MAPT, TIMM17A, ZFP64, ANKRD26, YY1AP1, MAD2L1, AGFG1, NDUFAF3, PSME2, RRP1B, PSAP, SCAF11, DDX28, GTSE1, SNRPB, NUP155, CALR
